Organism: Mus musculus
Source: KEA3, kinase perturbations GEO library
Content: genes that change after a single kinase is perturbed (GEO study)

Genes (337):
Clec7a, Fabp3, Pla2g7, Trim34a, Cd300lf, Rsad2, H19, Gyg1, Myom2, Ncf2, Slfn8, Ckmt2, Fermt3, Ifit1, Stard8, Ccl12, Slc47a1, Krt77, Gbp8, Rtp4, Parp14, Mcpt4, Cyp3a13, Evi2a, Myot,
Cd200r1, Lce1b, Eef1a2, Zbp1, Trem3, Parp12, Ly6g6c, Pirb, Lcn2, Adgre1, Chil3, Trim30a, Calml4, Arhgdib, Tgfbi, Cacng1, Cma1, Kplce, Igtp, Serpina12, Plek, Map3k8, Krt10, Mmp8, Sprr2i,
Pdk2, Calm4, Tmem106a, Slc28a2, Myoz2, IL1F9, Ifih1, Cfp, Il4ra, Cyp4f18, Ogn, Ptpn18, Cap2, Ccl11, Akr1c18, Parp9, Tnnt1, Trim21, Ifi44, Ca4, S100a9, Smpx, Tfec, Slfn2, Mpeg1,
Scpep1, Slfn1, Tmod4, Sprr2j-ps, Lce1a1, Ifi209, Fetub, Amot, C3ar1, Spi1, C1qb, Gbp2, Gsdmc, Adm, Clca2, Tdrd7, Nrcam, Fbp2, Fcgr4, Phkg1, Nts, Lce1a2, Cd209b, Cd177, Actn2,
Hpgds, Cd209f, H2-Eb1, Cd274, Chi3l1, AW112010, Fcgr3, Il18, BC021614, H2-M3, Sfrp2, Tmem140, Csf2rb2, Naip5, Ccl9, C1qa, Gpr15lg, Ifit2, Grn, AI506816, Cd209e, H2-T23, Psmb10, Ctla2b, Sprr1b,
Sprr2d, Usp18, Cxcl2, Il1rn, Gbp6, Tnfsf13, Slurp1, Coq8a, Cd68, Psmb9, Serpine2, Krt6b, Alox5ap, Slfn4, C1qc, Gm20559, Wfdc5, Ifi27l2a, Lgmn, Lsp1, Ms4a6b, Tapbp, Irgm2, Psmb8, Fcgr2b,
Fa2h, Sell, Lcp1, Anpep, Mmp13, Lgals3bp, Tnnc1, Sprr2a1, Fpr2, Fbn1, Tnni1, Plec, Lce1f, Dab2, Akr1c14, Anxa11, Arg1, C5ar1, Ifit3, Ccl7, Plxnd1, Wfdc21, Oasl2, Irgm1, Clec10a,
Sprr2f, Fcer1g, Lpxn, Nnat, Wfdc12, Plac8, Tgtp1, Ccl24, Rab6a, Aox4, Sln, Casp14, Slc7a7, Rbp2, Scd3, Serpinb9, Klk1b5, Klrk1, Rnase2a, Snx10, Crip1, Pmp22, Hrnr, Gbp3, Bst2,
Fcna, Selenow, Gpsm3, Irf7, Casp8, P2ry6, Stat1, Cxcl9, Ngp, Spp1, Trem1, Cxcl10, Slpi, Arrb2, Samhd1, Tyrobp, Ddx60, Rac2, Ctss, Themis2, Ms4a4b, Ces2g, Oas1a, Mall, Ccl8,
Tgm3, Mx1, Flg, Ptprm, Cd209g, Ifitm6, Gbp2b, Mrgpra2a, Col3a1, Iigp1, Stab1, Pglyrp1, Camk1, Pgam2, Ptprc, Krt1, Pira2, Krtdap, Aspn, Hspb7, Ccl3, Vsig4, Irf1, Stat2, Ctla2a,
Acod1, Slc16a3, Pkia, Vnn1, Sod3, Hal, Gpx3, Csprs, Tfpi2, Serpinb3c, F13a1, Il36rn, Casp12, Thbs4, Mmp9, Fcgrt, Alox12b, Cd99, Pltp, Tm6sf1, Csf1r, Mrc1, Slc37a2, Cd53, Pdss1,
Cd48, Batf2, Atrip, Ifi47, H2-Q7, Ncf1, Serpinb7, Nrros, Tslp, Cyba, Fyb1, Loricrin, Ptpro, Lhpp, Cd209d, Pld4, Hacd4, Myh2, Ifi203, Enpep, Serpina3g, Bcat2, Ms4a7, Cd5l, Cxcl11,
Susd2, Lgals6, Defb3, Egln3, Rptn, Serpinb1a, Pdgfc, Ms4a4d, Fcgr1, Casp4, Cfb, Tnnt3, Fpr1, Glrx, Cpt1b, Cyp7b1, Itgb2, Gbp7, Upp1, Cd52, Il36a, Teddm3, Nmi, Bst1, Adss1,
Itgb1bp2, Agtr2, Ccl4, Lmo2, Ly86, Stap2, Cd84, Cdsn, Slc15a3, Apobec2, Clic3, Ccr5

Set: ERBB2 DRUGINHIBITION MOUSE GSE4066 SAMPLE 1854
